Gene list: DHRS11
Species: Homo sapiens
Database: Harmonizome dataset LINCS L1000 CMAP CRISPR Knockout Consensus Signatures
Description: dehydrogenase/reductase 11 (NCBI Entrez Gene Database, 79154)
Link: https://ncbi.nlm.nih.gov/gene/79154
Set type: gene perturbation
Association: gene-gene associations by differential expression of gene A following perturbation of gene B
Measurement: gene expression by L1000 assay

Increased expression (250):
SSBP2, FGFR3, SELENOP, HBB, SPARC, DHCR24, IMPA2, TXLNA, SPC25, BIRC5, ANOS1, KIF20A, NQO2, SLIT2, ARID4A, MBOAT7, ASF1B, LIG1, ADCY3, SORL1, SLC19A1, FASN, PER3, HOPX, DLGAP5,
CD320, ID4, KIF14, COL18A1, DPYSL3, NRN1, FBXO5, UBE2S, TCF4, ALDOC, ANPEP, TAF9B, CDCA4, CRIP2, KIF23, TMSB15A, ALCAM, RAPSN, SPRY1, VWF, CCNF, SLC37A4, CST3, STOM, TRIM28,
CDH6, CASP2, KANK2, ADGRL3, C7, NFIB, LEPR, NT5DC2, DCXR, TRMT5, SCAMP1, ICMT, SDC2, PTCH1, APOLD1, FADS1, PLCB1, KIF1B, NEIL3, IRAK1, ZSCAN31, NMU, RPS6KA2, CD99, TGFBR2,
F2R, PLSCR4, SPON1, POLE2, RBBP4, TSPAN13, PBK, PBX1, OGFOD3, GTSE1, CCNA2, B3GNT1, BEX1, PRMT1, HADHA, CIT, CNNM3, PRKDC, PRDX2, AUTS2, AQP1, PIN1, OIP5, RERE, EIF4G1,
PTOV1, HMGB1, PXMP2, DHCR7, RNASEH2A, TIMM17B, LYPD1, RNF130, MN1, CDC42EP4, RAB20, TFPI, UBE2E3, RPS6KA1, EMP2, DCHS1, AKAP7, KIF18B, SNRNP200, EGLN3, IL13RA2, RTN1, FZD6, ADGRF5, RBM3,
UBL4A, KIAA0232, BCLAF1, NLGN4X, LMO3, CARMIL1, LAMA4, PRKD3, FOXM1, KIF15, KLHL23, FCGR2A, MLF1, CFI, HLTF, TMX1, WDR76, SNRPA, LTA4H, LYZ, UNC13B, RDX, CDH2, TMT1A, CD302,
APMAP, SHCBP1, NR2F1, TFDP1, CAD, DAG1, PRPF8, ASPM, HNRNPA3, TMEM109, CTSK, CTNNAL1, IFRD2, BMI1, CDCA3, TSEN34, NUDT11, LPCAT1, RAD51AP1, CD200, AP2M1, HMGB3, NOTCH2, IDH2, NDNF,
TCFL5, TACC3, SRM, MATN2, FCGR3B, CETN2, TMEM39B, RGS5, CADPS2, DCTN4, RHOA, PAN2, GPM6A, OLFM1, BCAT1, FKBP5, SRSF1, NETO2, ENO2, TUBB2A, HS3ST1, PGD, SYNE2, SAXO6, TMEM106C,
DEK, MMP16, AURKB, GPSM2, GLB1, PCGF2, NSD2, SLC27A5, TBC1D9B, PDZD2, CSK, POLA1, FKBP10, TIMELESS, PLK1, CDT1, PRIM1, SCD, PRPF31, SNRPB, POGLUT2, CAPNS1, FOCAD, GRAMD1C, CDC7,
TIMP3, NUSAP1, SMARCA4, CDC45, BUB1, WASF2, ENO1, LSM2, ELAVL1, VKORC1, NCAPD2, BDH1, MYO5C, DEPDC1, UGT2B28, EXOC5, PRDX4, CTSZ, MAGED1, ELP5, SYBU, CDC42BPB, YKT6, HMGN2, VCP

Decreased expression (250):
CHAC1 ASS1 TIMM22 RRS1 RTN2 GABRP CXCL8 HMOX1 HSPA1A IKBKE ZNF91 IL32 LCN2 GADD45A SNAI2 DDIT3 CDKN1A LGALS3BP CAPN3 FXYD3 CCL20 SERPINB2 ACTA1 PYCARD IFI27
CRABP1 KRT23 DKK1 ISG15 TMEM158 RRAGD PLAAT3 ISG20 GPRC5A VEGFA H2BC5 MAN1C1 APOD CRYAB RND3 BTG1 ATF3 ARMCX1 LITAF NUDT9 SFRP4 PERP ADM CDH1 CXCL13
MSMB MT1E MVP NIBAN1 BASP1 PDZK1IP1 PLAAT4 SPINK1 TNFAIP3 CFB INAVA IFIT3 IFIT1 TIPARP MT1X CLDN7 TGIF1 CEBPB SCGB2A1 TACSTD2 DSP SDCBP LTF CHRNA1 SAT1
PIGR S100A11 CTSD SLC2A10 EFHD1 PPP1R15A CDC20 SCPEP1 BIRC3 HSPH1 TNFSF10 UPP1 HSPA6 NEAT1 COG7 FTH1 CD9 UBE2L6 TFPI2 SGK1 PTK2B SCUBE2 RELB MAP1LC3B RFTN1
AOC1 NUPR1 LGALS3 HNMT XIC CALB1 POSTN TPD52 EREG LDB3 AZGP1 BBX INHBA IFITM1 PHLDA2 TUFT1 EIF3H GDF15 MYH3 APOBEC3B LUM GALNT3 RBM34 PLK2 GPNMB
IER5 ANXA1 GPM6B OSR2 JAG1 TSPAN1 SWAP70 CKM SMURF2 GALNT1 WASL DNAJB1 CLDN3 CXCL10 PARP12 DNAJB2 MMP11 MT1G OPTN KLF5 AVPI1 GALC FNDC3B IFIT2 TARP
GPX2 FN1 DGKA SUPV3L1 AKR1B1 GCNT3 RRAGC CLCA4 SIX2 VAMP1 KLHL41 HTRA1 MICAL2 PLPP2 MLPH TOX3 MYL1 KRT5 IL7R C1orf54 KRT17 DNAJB9 F3 INPP4B LCK
HERC6 SLC38A1 COCH TTN BIK GNAS KRT81 KRT14 PLAU NVL IFI6 HACD1 EN1 MS4A1 MMP7 NLRP2 CCNG2 KYNU OAT SOD2 PPM1H SH3BGR CXCL5 MBL2 PLOD2
SP100 BECN1 OFD1 SLN PLIN2 RCBTB2 PTPRK ATP6V1H LBH IDO1 SLC2A3 WASHC4 RPS27L ACTG2 RTP4 NRCAM ROBO1 CLDN8 TM4SF1 KLF6 IRF7 VAMP8 LAMC2 DUSP5 DHX32
DDIT4 OASL RGS16 ENO3 MX1 ELOVL1 IL1RN IRS2 HSPB1 TMEM87A HERPUD1 NARS1 HDAC9 EGFL6 LARP6 CD3D ITK PLAUR LEFTY1 OSBPL1A MYBPC2 FABP5 S100A10 ASNS MYBPC1
